Gene list: Perturb_707_KD_SETDB1_SRP116955
Species: Homo sapiens
Database: Harmonizome dataset PerturbAtlas Signatures of Differentially Expressed Genes for Gene Perturbations
Description: KD perturbation targeting SETDB1 in acute myeloid leukemia cell THP-1 cell line (Study accession: SRP116955) (PerturbAtlas)
Set type: gene perturbation
Association: gene-gene perturbation associations by differential expression of gene A following perturbation of gene B
Measurement: gene expression by RNA-seq

Increased expression (100):
MROH1 DYNC1H1 GBF1 TNK2 SON GAK NECTIN2 TENT5A MOV10 ADGRE5 IFITM1 SCARB2 IFI44L EDEM3 WSB1 SPP1 SFMBT2 TNS3 CA2 DTX3L TGFB1 PLXNB2 PML SLC16A3 SUPT6H
RNF213 CNOT1 FURIN SETX FRY RESF1 DDX3X ABR EMILIN2 BAZ1A SF3B1 TNFRSF1A TNFRSF1B IFIT1 ST14 PLEC NFE2L1 IL4I1 ELF1 P2RY8 OAS3 PTPRC IFIT3 IFIT2 ZC3HAV1
ITGA5 SUPT5H LRP4 BAHCC1 TBC1D9B ADGRA2 NLRC5 SHOX2 TXNIP RSAD2 NUFIP2 VAV1 CTSB CTSL IGF2R CFD ZNF117 PTPN12 TAP1 SLC17A5 INSL3 NOTCH1 NOTCH2 SIPA1 ZNFX1
IFIH1 PPP6R1 HELZ2 PIEZO1 ENG DGKZ MYO9B NBEAL2 TMC6 CLCN7 ANKRD11 JMJD1C MMP14 SLC38A10 AGRN PRAME MGAT1 TNRC18 ASAH1 SZT2 GPNMB UBR5 UBR4 GMIP SEC24D

Decreased expression (100):
- MMP24OS (MMP24 opposite strand)
- CNN3 (calponin 3)
- BCL7C (BAF chromatin remodeling complex subunit BCL7C)
- NUDT8 (nudix hydrolase 8)
- NINJ2 (ninjurin 2)
- MICOS10 (mitochondrial contact site and cristae organizing system subunit 10)
- CDKN2D (cyclin dependent kinase inhibitor 2D)
- MTLN (mitoregulin)
- SERPINE2 (serpin family E member 2)
- GAL (galanin and GMAP prepropeptide)
- FLYWCH2 (FLYWCH family member 2)
- SFXN2 (sideroflexin 2)
- PSENEN (presenilin enhancer, gamma-secretase subunit)
- UQCRHL (ubiquinol-cytochrome c reductase hinge protein like)
- C1S (complement C1s)
- CCDC34 (coiled-coil domain containing 34)
- NEUROG3 (neurogenin 3)
- RPL26L1 (ribosomal protein L26 like 1)
- RPL39 (ribosomal protein L39)
- CTNNAL1 (catenin alpha like 1)
- NKG7 (natural killer cell granule protein 7)
- GUCY2C (guanylate cyclase 2C)
- PMF1 (polyamine modulated factor 1)
- C12orf75 (chromosome 12 open reading frame 75)
- MOCS2 (molybdenum cofactor synthesis 2)
- AGMAT (agmatinase (putative))
- C12orf57 (chromosome 12 open reading frame 57)
- UTS2 (urotensin 2)
- PTRHD1 (peptidyl-tRNA hydrolase domain containing 1)
- ANAPC15 (anaphase promoting complex subunit 15)
- DYNLRB1 (dynein light chain roadblock-type 1)
- DTD1 (D-aminoacyl-tRNA deacylase 1)
- RAB37 (RAB37, member RAS oncogene family)
- BATF3 (basic leucine zipper ATF-like transcription factor 3)
- TBC1D30 (TBC1 domain family member 30)
- DUSP9 (dual specificity phosphatase 9)
- NDUFC2 (NADH:ubiquinone oxidoreductase subunit C2)
- HACD1 (3-hydroxyacyl-CoA dehydratase 1)
- FCER2 (Fc epsilon receptor II)
- ALDH4A1 (aldehyde dehydrogenase 4 family member A1)
- MVK (mevalonate kinase)
- TMEM14A (transmembrane protein 14A)
- TMEM141 (transmembrane protein 141)
- LYRM4 (LYR motif containing 4)
- CISD1 (CDGSH iron sulfur domain 1)
- TMA7 (translation machinery associated 7 homolog)
- CETN2 (centrin 2)
- SLC25A10 (solute carrier family 25 member 10)
- CKM (creatine kinase, M-type)
- ALDOC (aldolase, fructose-bisphosphate C)
- PIMREG (PICALM interacting mitotic regulator)
- TNF (tumor necrosis factor)
- CTNNA2 (catenin alpha 2)
- SYN3 (synapsin III)
- RBFA (ribosome binding factor A)
- SEMG1 (semenogelin 1)
- CCL22 (C-C motif chemokine ligand 22)
- BDH1 (3-hydroxybutyrate dehydrogenase 1)
- MIX23 (mitochondrial matrix import factor 23)
- MBOAT2 (membrane bound glycerophospholipid O-acyltransferase 2)
- MRPL48 (mitochondrial ribosomal protein L48)
- NRM (nurim)
- CEP15 (centrosomal protein 15)
- NREP (neuronal regeneration related protein)
- MTARC1 (mitochondrial amidoxime reducing component 1)
- RNF175 (ring finger protein 175)
- TESC (tescalcin)
- CRABP1 (cellular retinoic acid binding protein 1)
- CHCHD5 (coiled-coil-helix-coiled-coil-helix domain containing 5)
- NBDY (negative regulator of P-body association)
- IGSF6 (immunoglobulin superfamily member 6)
- CDCA3 (cell division cycle associated 3)
- RUMY3 (RUMY family member 3)
- MIEN1 (migration and invasion enhancer 1)
- SVIP (small VCP interacting protein)
- GNG4 (G protein subunit gamma 4)
- ANXA8 (annexin A8)
- MEST (mesoderm specific transcript)
- ALG14 (ALG14 UDP-N-acetylglucosaminyltransferase subunit)
- DPY30 (dpy-30 histone methyltransferase complex regulatory subunit)
- VKORC1 (vitamin K epoxide reductase complex subunit 1)
- BOLA3 (bolA family member 3)
- NDUFB8 (NADH:ubiquinone oxidoreductase subunit B8)
- C2orf76 (chromosome 2 open reading frame 76)
- RAC3 (Rac family small GTPase 3)
- MPO (myeloperoxidase)
- PIF1 (PIF1 5'-to-3' DNA helicase)
- CDC25C (cell division cycle 25C)
- TMEM158 (transmembrane protein 158)
- TMEM54 (transmembrane protein 54)
- TMEM53 (transmembrane protein 53)
- MT1G (metallothionein 1G)
- SAAL1 (serum amyloid A like 1)
- PIN4 (peptidylprolyl cis/trans isomerase, NIMA-interacting 4)
- UQCR11 (ubiquinol-cytochrome c reductase, complex III subunit XI)
- ADM2 (adrenomedullin 2)
- CDIN1 (CDAN1 interacting nuclease 1)
- DCAKD (dephospho-CoA kinase domain containing)
- CCDC167 (coiled-coil domain containing 167)
- ITGB3BP (integrin subunit beta 3 binding protein)
